CPC005 A549 24H-calcipotriol-10.0
Homo sapiens, Enrichr library LINCS L1000 Chem Pert

Set type: genes differentially expressed after treatment with a drug or compound
Resource: https://clue.io/

Up-regulated or higher (49):
AAK1, ABCB6, ABCC8, ADCY2, ADH5, AGER, ALDH3A2, ALG8, ALPG, ASRGL1, BTF3P11, C2CD5, CDH3, CDHR1, DEFB1, DRD2, DTL, DYNC2LI1, ERLIN1, FGA, GPD2, GRID2, HHLA1, IGF1R, INO80B,
INTS9, ITGA4, ITGBL1, ITM2B, KCNQ2, KIF22, KRT4, MAPKBP1, MAPRE3, NCR1, NPBWR2, OSBPL7, PGAM1, PPP1R7, PPP2R5E, PRPH, PRR5, RETSAT, RPS6KB1, SEC63, SNCA, TMEM258, TRIM13, ZNF821

Down-regulated or lower (45):
ADAMTS7, AHNAK, APOC4, ARHGEF2, ASXL2, ATG9A, ATP5MJ, BATF, BBS4, BGN, CALU, CAPN10, CAPRIN1, CAPZA2, CCDC33, CCDC40, CD163, CHERP, DFFB, DNAI2, DNASE1L1, DRD1, DSG2, DYRK1B, EBAG9,
EGFR, ERBB3, ESRRA, FERMT2, GINS2, HOXA11, IPO7, LYRM1, MMP1, NENF, NMT1, NOTCH1, OPLAH, P2RY14, PKLR, PRL, RBMX, SOX11, TMEM230, WASF3
